Organism: Mus musculus
Source: Enrichr library HDSigDB Mouse 2021
Set type: gene signatures collected for Huntington's disease research
Resource: https://www.hdinhd.org/

Genes (81):
- Gzmn (granzyme N)
- Th (tyrosine hydroxylase)
- Foxq1 (forkhead box Q1)
- Nol4l (nucleolar protein 4-like)
- Lgals3bp (lectin, galactoside-binding, soluble, 3 binding protein)
- Tbx3 (T-box 3)
- Loxl2 (lysyl oxidase-like 2)
- Nrxn1 (neurexin I)
- Sez6l (seizure related 6 homolog like)
- Dcun1d2 (defective in cullin neddylation 1 domain containing 2)
- Bambi (BMP and activin membrane-bound inhibitor)
- Cacng2 (calcium channel, voltage-dependent, gamma subunit 2)
- Mapk8ip3 (mitogen-activated protein kinase 8 interacting protein 3)
- F13a1 (coagulation factor XIII, A1 subunit)
- Dhfr (dihydrofolate reductase)
- Ebf3 (early B cell factor 3)
- Tmem151b (transmembrane protein 151B)
- Sema6d (sema domain, transmembrane domain (TM), and cytoplasmic domain, (semaphorin) 6D)
- Dpf3 (double PHD fingers 3)
- Gpm6a (glycoprotein m6a)
- Sez6 (seizure related gene 6)
- Nek2 (NIMA (never in mitosis gene a)-related expressed kinase 2)
- Fam20c (FAM20C, golgi associated secretory pathway kinase)
- Adamts9 (ADAM metallopeptidase with thrombospondin type 1 motif 9)
- Paqr3 (progestin and adipoQ receptor family member III)
- Arid1a (AT-rich interaction domain 1A)
- C1ql1 (complement component 1, q subcomponent-like 1)
- Gpr50 (G-protein-coupled receptor 50)
- L1cam (L1 cell adhesion molecule)
- Ids (iduronate 2-sulfatase)
- Tppp3 (tubulin polymerization-promoting protein family member 3)
- E2f1 (E2F transcription factor 1)
- A4galt (alpha 1,4-galactosyltransferase)
- Ptn (pleiotrophin)
- Abo (ABO, alpha 1-3-N-acetylgalactosaminyltransferase and alpha 1-3-galactosyltransferase)
- Pde2a (phosphodiesterase 2A, cGMP-stimulated)
- Oip5 (Opa interacting protein 5)
- Iqsec3 (IQ motif and Sec7 domain 3)
- Acap3 (ArfGAP with coiled-coil, ankyrin repeat and PH domains 3)
- Large1 (LARGE xylosyl- and glucuronyltransferase 1)
- Elf3 (E74-like factor 3)
- Kcnb2 (potassium voltage gated channel, Shab-related subfamily, member 2)
- Rbms3 (RNA binding motif, single stranded interacting protein)
- Syt1 (synaptotagmin I)
- Klhl29 (kelch-like 29)
- Nrp2 (neuropilin 2)
- S1pr3 (sphingosine-1-phosphate receptor 3)
- H2aj (H2J.A histone)
- Prdx6 (peroxiredoxin 6)
- Pcdhga6 (protocadherin gamma subfamily A, 6)
- Slc18a3 (solute carrier family 18 (vesicular monoamine), member 3)
- Vav1 (vav guanine nucleotide exchange factor 1)
- Gpr22 (G protein-coupled receptor 22)
- Fanca (Fanconi anemia, complementation group A)
- Dbh (dopamine beta hydroxylase)
- Nsg2 (neuron specific gene family member 2)
- Upp1 (uridine phosphorylase 1)
- Gtpbp1 (GTP binding protein 1)
- Timp2 (tissue inhibitor of metalloproteinase 2)
- Shroom3 (shroom family member 3)
- Sv2c (synaptic vesicle glycoprotein 2c)
- Akr1b7 (aldo-keto reductase family 1, member B7)
- Spock1 (sparc/osteonectin, cwcv and kazal-like domains proteoglycan 1)
- Scn2a (sodium channel, voltage-gated, type II, alpha)
- Spc25 (SPC25, NDC80 kinetochore complex component, homolog (S. cerevisiae))
- Stk32c (serine/threonine kinase 32C)
- Plxna4 (plexin A4)
- S100a4 (S100 calcium binding protein A4)
- Aff2 (AF4/FMR2 family, member 2)
- Ubash3b (ubiquitin associated and SH3 domain containing, B)
- Ppp1r14c (protein phosphatase 1, regulatory inhibitor subunit 14C)
- Nxph4 (neurexophilin 4)
- Akap12 (A kinase anchor protein 12)
- Rnd3 (Rho family GTPase 3)
- Rnf17 (ring finger protein 17)
- Mab21l1 (mab-21-like 1)
- Esco2 (establishment of sister chromatid cohesion N-acetyltransferase 2)
- Rufy3 (RUN and FYVE domain containing 3)
- Ablim1 (actin-binding LIM protein 1)
- Shisal1 (shisa like 1)
- Slc8a1 (solute carrier family 8 (sodium/calcium exchanger), member 1)

Set: Genes Down-Regulated In NES-Q13 Vs NLS-Q13 Changed Genes In PC12 Cells GSE26933
Study: GSE26933
